# Vinblastine (sulfate)_SNU-1

Organism: Homo sapiens
Source: Harmonizome dataset Tahoe Therapeutics Tahoe 100M Perturbation Atlas
Set type: drug perturbation
Association: gene-drug perturbation associations by differential expression of gene following drug perturbation
Measurement: gene expression by RNA-seq

Vinblastine (sulfate) perturbation in SNU-1 cell line (Tahoe Therapeutics)

Increased expression (100):
- CRIM1 (cysteine rich transmembrane BMP regulator 1)
- ZEB1 (zinc finger E-box binding homeobox 1)
- NFAT5 (nuclear factor of activated T cells 5)
- QKI (QKI, KH domain containing RNA binding)
- ECT2 (epithelial cell transforming 2)
- ZNF292 (zinc finger protein 292)
- EML4 (EMAP like 4)
- SSBP2 (single stranded DNA binding protein 2)
- KMT2E (lysine methyltransferase 2E (inactive))
- RBM39 (RNA binding motif protein 39)
- ITGB1 (integrin subunit beta 1)
- NAMPT (nicotinamide phosphoribosyltransferase)
- WAC (WW domain containing adaptor with coiled-coil)
- ADAM9 (ADAM metallopeptidase domain 9)
- ZFAND3 (zinc finger AN1-type containing 3)
- TEAD1 (TEA domain transcription factor 1)
- CCNL1 (cyclin L1)
- DSCAM (DS cell adhesion molecule)
- TSC22D2 (TSC22 domain family member 2)
- KDM3A (lysine demethylase 3A)
- CDC73 (cell division cycle 73)
- RTN4 (reticulon 4)
- DYRK1A (dual specificity tyrosine phosphorylation regulated kinase 1A)
- RBPJ (recombination signal binding protein for immunoglobulin kappa J region)
- UBR5 (ubiquitin protein ligase E3 component n-recognin 5)
- WDR43 (WD repeat domain 43)
- CRY1 (cryptochrome circadian regulator 1)
- PICALM (phosphatidylinositol binding clathrin assembly protein)
- CNOT6L (CCR4-NOT transcription complex subunit 6 like)
- TFG (trafficking from ER to golgi regulator)
- NUP58 (nucleoporin 58)
- TBL1XR1 (TBL1X/Y related 1)
- MKLN1 (muskelin 1)
- IARS1 (isoleucyl-tRNA synthetase 1)
- COPA (coat protein complex I subunit alpha)
- PSME4 (proteasome activator subunit 4)
- ERO1A (endoplasmic reticulum oxidoreductase 1 alpha)
- GARS1 (glycyl-tRNA synthetase 1)
- KDM6A (lysine demethylase 6A)
- CAMTA1 (calmodulin binding transcription activator 1)
- PPP2R2A (protein phosphatase 2 regulatory subunit Balpha)
- ARID1A (AT-rich interaction domain 1A)
- YAP1 (Yes1 associated transcriptional regulator)
- ELOVL5 (ELOVL fatty acid elongase 5)
- PUM2 (pumilio RNA binding family member 2)
- TRIO (trio Rho guanine nucleotide exchange factor)
- SPATS2L (spermatogenesis associated serine rich 2 like)
- RYBP (RING1 and YY1 binding protein)
- CORO1C (coronin 1C)
- NCKAP1 (NCK associated protein 1)
- CNOT1 (CCR4-NOT transcription complex subunit 1)
- RNF145 (ring finger protein 145)
- PSMD14 (proteasome 26S subunit, non-ATPase 14)
- MYOF (myoferlin)
- ZSWIM6 (zinc finger SWIM-type containing 6)
- GLS2 (glutaminase 2)
- PTBP2 (polypyrimidine tract binding protein 2)
- POU2F1 (POU class 2 homeobox 1)
- CYTH3 (cytohesin 3)
- NCEH1 (neutral cholesterol ester hydrolase 1)
- MEF2A (myocyte enhancer factor 2A)
- ZNF207 (zinc finger protein 207)
- FBXO11 (F-box protein 11)
- USP24 (ubiquitin specific peptidase 24)
- SPRED2 (sprouty related EVH1 domain containing 2)
- EPS8 (EGFR pathway substrate 8, signaling adaptor)
- HELZ (helicase with zinc finger)
- ZNF644 (zinc finger protein 644)
- ATOSA (atos homolog A)
- GSK3B (glycogen synthase kinase 3 beta)
- ARIH1 (ariadne RBR E3 ubiquitin protein ligase 1)
- EEF1A1 (eukaryotic translation elongation factor 1 alpha 1)
- BACH2 (BACH transcriptional regulator 2)
- JMJD1C (jumonji domain containing 1C)
- CNOT4 (CCR4-NOT transcription complex subunit 4)
- RAB1A (RAB1A, member RAS oncogene family)
- SAMD4A (sterile alpha motif domain containing 4A)
- PDS5B (PDS5 cohesin associated factor B)
- NBAS (NBAS subunit of NRZ tethering complex)
- USP3 (ubiquitin specific peptidase 3)
- TENT2 (terminal nucleotidyltransferase 2)
- ASXL1 (ASXL transcriptional regulator 1)
- SPAG9 (sperm associated antigen 9)
- PUM1 (pumilio RNA binding family member 1)
- NCOA3 (nuclear receptor coactivator 3)
- RHEB (Ras homolog, mTORC1 binding)
- RAB18 (RAB18, member RAS oncogene family)
- BTAF1 (B-TFIID TATA-box binding protein associated factor 1)
- FXR1 (FMR1 autosomal homolog 1)
- ZCCHC8 (zinc finger CCHC-type containing 8)
- MED13L (mediator complex subunit 13L)
- MATR3 (matrin 3)
- SEC23A (SEC23 homolog A, COPII component)
- HBS1L (HBS1 like translational GTPase)
- ANKRD11 (ankyrin repeat domain 11)
- CHD1 (chromodomain helicase DNA binding protein 1)
- GATA6 (GATA binding protein 6)
- FNIP1 (folliculin interacting protein 1)
- TLK2 (tousled like kinase 2)
- KPNA4 (karyopherin subunit alpha 4)

Decreased expression (100):
PTMA, GAPDH, RPS6, TPT1, RPS8, RBMS3, RPL35A, ACTG1, RPLP1, RPL12, RPL37A, FOXP1, BMP10, S100A6, PDE4B, RPL31, PKM, RPLP2, TMSB4X, ENO1, RPS19, RPL34, ARL4C, RPL26, RPL11,
RPS3, B3GALT1, RPS13, NBEA, CCND1, RPS12, RPLP0, RPL7A, MYL12B, HSP90AA1, AHNAK, RPS23, S100A4, EIF1, RPS27A, RPL19, RPL9, RPL23, CALM2, RPL36, RPL13A, LDHA, VCL, IMMP2L, RPS29,
TXNRD1, PDE4D, KPNB1, RPS25, RPS27, SERPINB1, S100A9, RPL37, STAT1, PFN1, HSPB1, RPS16, SBF2, RPL32, RPS21, TPM4, RACK1, NUCKS1, TMSB10, RPL27A, PRDX2, RPL36A, MKI67, CENPF, MTHFD1L,
RPS24, RPS11, RPS15, TNFRSF11B, S100A10, RPL10A, CPED1, RPL30, RPL8, CACNB4, RPS14, RPS17, LOC112694756, EBNA1BP2, RPL7, MT2A, EMP3, RPL35, RPL17-C18orf32, CUX1, NPAS2, GPHN, UQCRB, SMYD3, DUSP4
